# H-7-5968

Organism: Homo sapiens
Source: Harmonizome dataset CMAP Signatures of Differentially Expressed Genes for Small Molecules
Set type: small molecule perturbation
Association: gene-small molecule associations by differential expression of gene following small molecule perturbation
Measurement: gene expression by microarray

Increased expression (100):
ABHD2, ACSL5, ACTG2, ADGRG2, AKR1C2, ALOX5AP, AMT, ANXA10, ARHGDIA, ARPC4, ASTN2, ATP1A3, CALML3, CAVIN1, CCNP, CD4, CDHR2, CEMP1, CNTNAP2, COL6A1, CORO1B, CPQ, CYB561, DBNDD1, EGFR,
ELK1, ELK4, ELOA2, ENG, FGF4, FGF6, FLT1, GALK1, GBP1, GDAP1, GGA2, GK2, GLP1R, GNA15, GNG7, H1-4, H2AC14, H3C3, HAUS5, HERC6, HOXA7, HOXA9, HOXB2, HSP90B1, IDUA,
IFNA2, ISYNA1, ITIH2, KANK1, KCNMA1, KLHL35, KRT19P2, L3MBTL1, LMAN1, LOC100286895, LPCAT3, LRRC61, LST1, LY6D, MAPK8IP3, MOXD1, MR1, NADK, NEO1, NXPH4, PADI1, PALM, PDGFRA, PIGQ, PIN1P1,
PLCH1, PTN, PTPN11, RAB26, RPL10L, RPL7, RUNX1, RUSF1, SCD, SLC37A4, SLC67A1, SLC68A1, SMC1A, SPOCK3, SRRT, TBCD, TESPA1, TGFB2, TMEM209, TP53I11, TPMT, UNC13A, URB1, VCL, ZMYND11

Decreased expression (100):
ZNF443, PLEKHF2, HJURP, TBP, ZBED5, DNAJB1, DKK1, E2F6, SLC61A1, GTF2E1, FOSL1, TAF5, MRM3, ZNF14, PPM1D, ZBTB24, AMOTL2, RAB20, TRIM32, ANKRD49, DNAAF2, JRKL, SGK1, MGA, FASTKD5,
CLP1, FADD, RNF139, IMP3, ETAA1, ZC3H4, EIF2AK3, FZD8, MED17, BRPF1, TWNK, GCC1, TRIM13, RIOK2, NXT1, TNFRSF1A, CHD1, ARF6, ZNF274, PPRC1, MPHOSPH10, RDH14, CSTF1, LEMD3, ZNF217,
DOLK, TBK1, SPRY1, ZNF184, JMJD1C, BAMBI, KMT5B, HILPDA, PEX12, INAVA, ZCCHC8, MEPCE, TYW2, LRRC37A3, ZNF7, YRDC, CLDN4, CDCA4, PPAN, RIOX1, ZNF165, RGS2, TOB1, RPP38, GPR87,
SMG8, OXSM, CASP8AP2, FBXW12, RND3, DPF2, TRIM26, AAR2, RNF113A, XBP1, PPP1R10, CEP72, CDR2, PTCD1, CEBPB, GEMIN4, POP7, TBCC, SCO2, CEP76, HAUS3, EIF4ENIF1, ZNF133, IER5, LIPT1
